Organism: Homo sapiens
Source: Enrichr library LINCS L1000 Chem Pert
Set type: genes differentially expressed after treatment with a drug or compound
Resource: https://clue.io/

Up-regulated or higher (82):
- ADAM28 (ADAM metallopeptidase domain 28)
- ADGRG6 (adhesion G protein-coupled receptor G6)
- AGR2 (anterior gradient 2, protein disulphide isomerase family member)
- AHR (aryl hydrocarbon receptor)
- ALDH3B1 (aldehyde dehydrogenase 3 family member B1)
- AMIGO2 (adhesion molecule with Ig like domain 2)
- AMOTL2 (angiomotin like 2)
- ANKRD36B (ankyrin repeat domain 36B)
- ATP9A (ATPase phospholipid transporting 9A)
- ATRX (ATRX chromatin remodeler)
- BAZ2B (bromodomain adjacent to zinc finger domain 2B)
- BCL6 (BCL6 transcription repressor)
- BHLHE41 (basic helix-loop-helix family member e41)
- CALCOCO1 (calcium binding and coiled-coil domain 1)
- CAVIN2 (caveolae associated protein 2)
- CCN2 (cellular communication network factor 2)
- CCPG1 (cell cycle progression 1)
- CDC42BPA (CDC42 binding protein kinase alpha)
- CDKN1B (cyclin dependent kinase inhibitor 1B)
- CDKN2A (cyclin dependent kinase inhibitor 2A)
- CPS1 (carbamoyl-phosphate synthase 1)
- CTSA (cathepsin A)
- DAB2 (DAB adaptor protein 2)
- DDAH1 (dimethylarginine dimethylaminohydrolase 1)
- DST (dystonin)
- DUSP4 (dual specificity phosphatase 4)
- ETV1 (ETS variant transcription factor 1)
- FN1 (fibronectin 1)
- FOXO4 (forkhead box O4)
- FUCA1 (alpha-L-fucosidase 1)
- GABARAPL1 (GABA type A receptor associated protein like 1)
- GPX1 (glutathione peroxidase 1)
- GSN (gelsolin)
- GULP1 (GULP PTB domain containing engulfment adaptor 1)
- H2AC25 (H2A clustered histone 25)
- H2AC6 (H2A clustered histone 6)
- H2BC5 (H2B clustered histone 5)
- HBP1 (HMG-box transcription factor 1)
- HSD17B11 (hydroxysteroid 17-beta dehydrogenase 11)
- IDS (iduronate 2-sulfatase)
- IGBP1 (immunoglobulin binding protein 1)
- IRF9 (interferon regulatory factor 9)
- IRS2 (insulin receptor substrate 2)
- ITGB5 (integrin subunit beta 5)
- ITPRID2 (ITPR interacting domain containing 2)
- KLK11 (kallikrein related peptidase 11)
- KRT18 (keratin 18)
- LEPR (leptin receptor)
- LGALS3BP (galectin 3 binding protein)
- LGALS8 (galectin 8)
- MAGED1 (MAGE family member D1)
- MAGED2 (MAGE family member D2)
- MET (MET proto-oncogene, receptor tyrosine kinase)
- MGLL (monoglyceride lipase)
- MVP (major vault protein)
- NEAT1 (nuclear paraspeckle assembly transcript 1)
- NET1 (neuroepithelial cell transforming 1)
- NOP53 (NOP53 ribosome biogenesis factor)
- OLR1 (oxidized low density lipoprotein receptor 1)
- P4HTM (prolyl 4-hydroxylase, transmembrane)
- PHACTR2 (phosphatase and actin regulator 2)
- PILRB (paired immunoglobin like type 2 receptor beta)
- PLAAT3 (phospholipase A and acyltransferase 3)
- PLCB4 (phospholipase C beta 4)
- PROM1 (prominin 1)
- PRSS23 (serine protease 23)
- PRUNE2 (prune homolog 2 with BCH domain)
- RGL1 (ral guanine nucleotide dissociation stimulator like 1)
- RNASE1 (ribonuclease A family member 1, pancreatic)
- RND3 (Rho family GTPase 3)
- RPL31 (ribosomal protein L31)
- RSRP1 (arginine and serine rich protein 1)
- SEL1L3 (SEL1L family member 3)
- ST6GALNAC2 (ST6 N-acetylgalactosaminide alpha-2,6-sialyltransferase 2)
- TFF1 (trefoil factor 1)
- TFPI (tissue factor pathway inhibitor)
- TM4SF1 (transmembrane 4 L six family member 1)
- TNFRSF21 (TNF receptor superfamily member 21)
- TPP1 (tripeptidyl peptidase 1)
- TXNIP (thioredoxin interacting protein)
- UBQLN2 (ubiquilin 2)
- VNN1 (vanin 1)

Down-regulated or lower (90):
AEBP1, AGPAT5, AK4, ATAD2, AURKB, BNIP3, CA12, CA2, CACYBP, CALML3, CCNA2, CCNE2, CD24, CDC25A, CDC6, CDC7, CENPU, CEP15, CKAP4, CKS1B, CNN3, CSTA, CXCL1, CXCL14, CXCL8,
CYB5A, DONSON, DTL, EXO1, FABP5, FEN1, GGCT, GINS1, GINS2, GPM6B, H2AZ1, IDH2, IGFBP3, KRT14, KRT5, LPL, LTB, LTF, MAD2L1, MAPKAPK3, MATN2, MCM10, MCM2, MCM3, MCM4,
MCM6, MELK, MLLT11, MMP12, MRTO4, MYBL2, NCAPG2, NOLC1, ODC1, OIP5, P4HA2, PAICS, POLE2, PRC1, PRIM1, RAD51, RFC2, RFC3, RNF138, RPA3, RRM2, RUBCNL, S100A10, S100A2, S100A8,
S100A9, SFN, SMC2, SNAI2, SNAP25, SNRPA1, SPC25, STK10, TFAP2B, TFRC, TIPIN, TMEM158, TUBB2A, WNT5A, ZW10

Set: LJP006 PC3 24H-GDC-0941-10
